CPC013 HA1E 6H-st019365-10.0
Homo sapiens, Enrichr library LINCS L1000 Chem Pert

Set type: genes differentially expressed after treatment with a drug or compound
Resource: https://clue.io/

Up-regulated or higher (69):
ADGRL4, ADRA2A, AFF1, ALOX5AP, ANO10, APMAP, ASAP2, ASMTL, BEX4, CCND1, CGA, CNOT7, DBH, DPF2, DUSP11, ENTREP3, FCGR2C, FERMT2, GAPDH, HACL2, HNRNPA3, HSPG2, HTT, HUNK, HUS1,
HYOU1, ICAM2, IER3IP1, IL17RC, IL22RA1, INHBE, INPP5D, IQGAP1, ITCH, ITGA2B, KCNJ5, L1CAM, LAMP2, LOX, LSM14A, MFNG, MICALL1, MLX, MRM1, NFIB, NOX4, NPHP4, NPR2, NPRL3, OGFRL1,
PLCE1, PLPBP, PLSCR2, PPFIBP2, PPIA, PRDM5, PRR14, PTMA, PTPN21, RASA1, SERPINA6, SLC29A1, SOS2, SYNRG, TCP11L1, TMEM132A, TMEM161A, WASHC3, WDR7

Down-regulated or lower (46):
KDELR2 GPATCH8 CELSR3 UBE2J1 FAM215A AP4E1 DST CNOT6 TOP2A ABHD2 CYP2A7 DSP ZNF593 YJU2 AMZ2 AIMP2 CYP1A1 TNFRSF4 CEP135 BHMT2 APOC4 AP3S2 CAPZB ELK4 CLEC4M
FXYD5 EAF2 ADCY2 ADGRE5 GOLPH3L BABAM2 ATP2A3 CD59 GGA1 CRIPT ESRRA TP53BP1 GATA3 PGRMC1 SBSPON CAPRIN2 CEP83 CALM1 HRH4 GJB5 SCP2
